# CRCGN015_MCF10A_48H:L13

Organism: Homo sapiens
Source: Harmonizome dataset Carcinogenome Chemical Perturbation Carcinogenicity Signatures
Set type: small molecule perturbation
Association: gene-small molecule perturbation associations by differential expression of gene following small molecule perturbation
Measurement: gene expression by L1000 assay

etodolac 99.8 um perturbation at 48 h in MCF10A (Carcinogenome)

Increased expression (2):
- FBXL12 (F-box and leucine rich repeat protein 12)
- RPS6KA1 (ribosomal protein S6 kinase A1)

Decreased expression (4):
S100A8, ATP11B, CRK, NCK1
